Organism: Homo sapiens
Source: Harmonizome dataset Carcinogenome Chemical Perturbation Carcinogenicity Signatures
Set type: small molecule perturbation
Association: gene-small molecule perturbation associations by differential expression of gene following small molecule perturbation
Measurement: gene expression by L1000 assay

Increased expression (20):
- CSK (C-terminal Src kinase)
- STAP2 (signal transducing adaptor family member 2)
- VAV3 (vav guanine nucleotide exchange factor 3)
- CISD1 (CDGSH iron sulfur domain 1)
- LOC122526780 (uncharacterized LOC122526780)
- TEX10 (testis expressed 10)
- CASP2 (caspase 2)
- MLLT11 (MLLT11 transcription factor 7 cofactor)
- ADO (2-aminoethanethiol dioxygenase)
- PLSCR3 (phospholipid scramblase 3)
- INPP4B (inositol polyphosphate-4-phosphatase type II B)
- CASP10 (caspase 10)
- ZNF318 (zinc finger protein 318)
- HOXA10 (homeobox A10)
- NUDT9 (nudix hydrolase 9)
- USP7 (ubiquitin specific peptidase 7)
- BLMH (bleomycin hydrolase)
- KCNK1 (potassium two pore domain channel subfamily K member 1)
- TLR4 (toll like receptor 4)
- CCL2 (C-C motif chemokine ligand 2)

Decreased expression (20):
DHRS7, GNAS, TSEN2, UGDH, HSPB1, FBXL12, ITGB1BP1, LOC124907782, PCNA, CD320, NT5DC2, LDHD, RPS4Y1, REEP5, ST6GALNAC2, CASP7, IARS2, RFC2, ZW10, ATP6V0B

Set: CRCGN012_HEPG2_24H:P04
3,3',5,5'-tetrabromobisphenol a 5.0 um perturbation at 24 h in HEPG2 (Carcinogenome)
